Set: PKN2 knockdown 96h HT29
Species: Homo sapiens
Database: Enrichr library L1000 Kinase and GPCR Perturbations
Set type: genes differentially expressed after knockdown, knockout, mutation or overexpression of the named gene
Resource: https://clue.io/

Up-regulated or higher (300):
TONSL, STMN3, PTPRS, SCTR, NPY2R, TRMO, LUZP4, PLOD3, MAP1A, ATP8B3, CCDC91, ABCD4, IHH, RPS14, GFER, COA1, APOL5, LINC02249, MROH9, FAM215A, PICK1, IL3, TNPO2, SLC2A11, KLHL25,
PLAA, RANBP3, HTR1E, FAT1, IL21, CUL4A, RECQL5, MKRN7P, CNGB3, LARGE1, RBM26, KCNF1, LOC100506653, KLF12, ZZEF1, MTHFD2, MLL4, RPS2, FASTKD2, CDK10, CYP2D6, RAP1GAP, GIPR, LOC220077, UGDH,
TMEM156, FXYD7, TAS2R13, PPARD, PYY, SCARB1, UBXN1, ASIC3, EYA3, LOC254896, VN1R1, ASMT, MAPK8IP3, FGF8, CADM1, CHRNE, RTEL1, EIF3A, FSCN2, BCL2L2, INTS3, MRPL19, IRGC, LOC100130741, CACFD1,
FEM1C, SLC15A1, CCDC9, H2AC4, APOBEC3F, FGF23, PIWIL1, ANKMY1, MCPH1, CACNA1B, MATN4, CT62, GPT, NPAS1, SBNO1, FSTL4, CLDN14, ESRRA, ONECUT1, SDHB, NCLN, SQSTM1, LOC57399, OR7A10, CYP2U1,
SMIM14, HTR5A, PAPOLG, SND1-IT1, ELK1, DCAF8, DUX4L8, LIG3, SKIC3, GDF5, MBD2, ABCG4, ZNF358, CBX8, GPLD1, ENGASE, FMO6P, DCAKD, VPS41, REM1, TRMU, RAB2A, DNAJC4, DLX6, SSTR4,
THRA, DHDDS, RPS12, PPIA, ATP8B2, TTLL5, CEMIP2, NPY4R, OR7C1, NR1H2, GNAT1, CASS4, C14ORF56, INPP1, PAF1, PLD2, EEF1AKMT2, PDX1, TECTA, LOC100507284, TUBA8, CYLC1, DRD3, SNX29P2, CDK5R1,
IBSP, KLF17P1, CBLB, RPL23AP53, LHX5, SECISBP2, MYC, IGSF9B, CDH20, ZFPL1, ATF5, H2BC11, NCR2, ZNF10, HSF4, PDE3A, NELFA, BIN3-IT1, FAM174C, FFAR3, FUT7, LOC100134713, EXTL3, SLC49A3, CCDC57,
KIAA0509, IGHG1, SLC16A8, CLCN7, ARL4D, STRN3, RPS4X, LOC100507630, BTN2A3P, JAK3, TMEM121, U2AF2, POU6F1, CSNK1E, CNOT4, RPS6, VRTN, CYLC2, EPM2A, GARNL3, CABP2, IL22, SGCD, H4C8, F2RL2,
VENTXP1, PCDHGA11, DPY19L1P1, MAST2, LMX1B, NTN3, LOC79999, DCAF4, TRPA1, TBR1, TOMM70, RBMY2FP, LOC145678, TSC22D2, TAPT1, USP22, TESPA1, ANP32CP, TRAPPC10, CPLX2, NYX, TBKBP1, TNFRSF4, CRYBA4, EXD3,
GPATCH3, PRDM8, PLCH1, ASB7, REPS1, NUDT9, ADAMTS7, FGF17, CXCR5, ZBTB7A, NR1I2, PSPN, PRY, IGF1R, NOP14-AS1, FGF21, LUC7L2, VPS39, RRS1, DYRK1B, MATN1, DDX28, THAP3, TNR, SNTB2,
DNM1L, ADGRF1, IGHA1, IKZF4, LOC100506571, LZTS1, LYPLA2, PCYT1B, ARHGEF12, PRKCG, NCOA2, IKBKB, TCERG1, SNCG, USP53, NSMAF, GLP1R, SSBP1, ZNF3, ANKS1B, CBARP, TACR1, HOXA3, LAMA1, DNM1,
MRPS12, RDH8, KCNQ4, CRHR2, SIGLEC6, SPIDR, NACA, SLC9A3, RPL17, DYM, CPLANE2, FGFR2, PIN1P1, LOC100129648, CDK13, ROR1, HNRNPDL, ASMTL-AS1, FASTKD4, S1PR2, PRKAR1B, SAP30L-AS1, AANAT, CCDC92, PPAN

Down-regulated or lower (300):
RPS15A, PSG3, SMC4, CYP2A7P1, PKMYT1, CLTC, EPS15L1, SUGP1, KLHL26, SLC14A2, TSPAN6, MCM10, SLC35A1, KRT38, LIM2, GABRA6, ZNF473, NENF, SSX7, PYGO1, LOC729164, TROAP, LY6G6E, ITPK1, MED31,
MELK, KIFC1, PVT1, RRM1, IARS2, RPS7, OR1D2, TAS2R7, INSIG1, BAGE, FOXE3, RPS18, PLEKHA6, ZMAT5, MTNR1A, KLHL22, GPR32, PARP1, PDHX, PSMD9, LINC01587, PHTF1, ARFIP2, NOSIP, MMP27,
CDH9, TOE1, OAZ3, KIAA0087, C1orf50, CMA1, RPA1, MYO3A, LOC441601, LOC284244, TAS2R16, DCLRE1B, NDRG3, PTK2, NSUN7, TUBA1B, SOX30, ANXA2, TUBA1C, CDT1, TPT1P8, C22orf46P, CDH7, IP6K1, RNASEH2A,
SMG6, DOCK5, CCNB2, MYO7B, SEZ6L, ADAM18, CPN1, PDE12, NDUFAF5, TMEM59L, ATAD5, AMELY, ERC2-IT1, OPN1SW, SHPK, SENP5, ECE2, HMGB1, MAGEB4, TRPC3, ITGA9, MRPS18C, NUDT7, ATAD2, FBXW10B,
SMAD9, CADM3, CENPA, RAD51, E2F1, PAOX, ADAM3A, PSG7, CDC25C, MPL, PCDHGA9, CDC20, OVOL2, GALK1, EZH2, AGRP, HSD17B11, OR52A1, LOC100130331, FAM204A, CAT, MC5R, KIF2C, LRRC42, ACKR2,
CATSPERG, SLC25A4, NEUROD4, ERICH1, CCNA2, TRIO, DNAJC8, PCDHB1, GNB1L, NRIP1, HIRIP3, SCIN, HGH1, SAMD4A, TOP3A, DSCC1, DIAPH2-AS1, ANKRD26, ZNF614, IFNA2, BPY2, MIP, ESPL1, OPRK1, NCAM1,
NCAPG2, GHRHR, EEF1A1, TRHR, DEK, NCAPH, MCFD2, FASLG, PSG1, CHRNB1, KRT35, CPA4, LILRA5, HNF4A, GRM7, MRPL40, LIN7A, MEA1, MAGEC2, CENPI, GGCX, CDADC1, WWC1, LATS1, ZNF253,
PLK4, TES, TK1, BIRC5, NABP1, GPATCH4, LINC01558, ACSM5, NASP, TRPM8, RTCB, TEX13B, CRYGA, H2AP, GRM1, CTNNAL1, ACTG1, DTYMK, MASP1, GDAP2, GPR31, H2AX, LIFR, FANCA, CSF2RA,
KIR3DL3, NLGN3, RSPH6A, MSH6, DRD2, AKIP1, ERCC4, H2BC13, DBT, CBLN1, PML, RNFT1, OR10J1, SHMT1, GNAI3, KRT84, SLC66A3, ASIC2, CACNB4, RECQL4, ZKSCAN3, OR2F1, TAS2R8, CDC45, HAUS7,
MT4, AKAP5, CTNNBL1, FEN1, SUV39H1, CDC6, AMOT, LOC100131298, NXF2, ERGIC3, GABRA3, PLSCR3, APBB1, DUSP4, B3GALNT1, PARD6B, NR1I3, G3BP1, KCNJ10, CSRP1, SLC12A4, TP53BP1, WSCD2, GRM6, PCDHA2,
FOXD2, ZNF280B, ATXN7L1, FCAR, KIF4A, PPIAL4A, SLC5A7, LRRN2, CEP97, CCHCR1, CTAGE11P, CADM4, NIPAL3, EIF5A2, CHAF1A, PRKN, CCDC87, LILRA1, TYRO3, HOXD12, GPR75, CENPS, ZKSCAN5, LCAT, THPO,
ANXA2P3, BCAP29, NCAPH2, WRAP53, KCNC1, PRIM1, UNC93A, GTSE1, KCNJ9, ZNF16, KIAA0408, TIMELESS, CD160, SNRNP27, YME1L1, APOM, BUB1, FAM3A, KAT6A, KHK, AURKA, POP4, EXOG, ZNF669, TFIP11
